BRD-K85606544_neratinib_MCF10A_24_h_3.33_um
Homo sapiens, Harmonizome dataset LINCS L1000 CMAP Signatures of Differentially Expressed Genes for Small Molecules

Set type: small molecule perturbation
Association: gene-small molecule associations by differential expression of gene following small molecule perturbation
Measurement: gene expression by L1000 assay

Increased expression (143):
- LOX (lysyl oxidase)
- CFD (complement factor D)
- CBS (cystathionine beta-synthase)
- CD14 (CD14 molecule)
- PPL (periplakin)
- SCPEP1 (serine carboxypeptidase 1)
- RCN1 (reticulocalbin 1)
- DNASE2 (deoxyribonuclease 2, lysosomal)
- ORAI3 (ORAI calcium release-activated calcium modulator 3)
- NEAT1 (nuclear paraspeckle assembly transcript 1)
- GUSBP11 (GUSB pseudogene 11)
- WFDC2 (WAP four-disulfide core domain 2)
- HBB (hemoglobin subunit beta)
- KRT8 (keratin 8)
- BLVRB (biliverdin reductase B)
- LAMP2 (lysosome associated membrane protein 2)
- CTSD (cathepsin D)
- STAB1 (stabilin 1)
- SULT1A1 (sulfotransferase family 1A member 1)
- RIPOR2 (RHO family interacting cell polarization regulator 2)
- G6PD (glucose-6-phosphate dehydrogenase)
- FCGBP (Fc gamma binding protein)
- GUSBP3 (GUSB pseudogene 3)
- TP53TG1 (TP53 target 1)
- TRIM29 (tripartite motif containing 29)
- OGT (O-linked N-acetylglucosamine (GlcNAc) transferase)
- H2BC5 (H2B clustered histone 5)
- FBLN1 (fibulin 1)
- RAB25 (RAB25, member RAS oncogene family)
- SERPINA1 (serpin family A member 1)
- ARHGEF3 (Rho guanine nucleotide exchange factor 3)
- ABHD4 (abhydrolase domain containing 4, N-acyl phospholipase B)
- HSPB8 (heat shock protein family B (small) member 8)
- COXFA4L2 (cytochrome c oxidase hypoxia associated subunit FA4L2)
- TSKU (tsukushi, small leucine rich proteoglycan)
- LCN2 (lipocalin 2)
- SCNN1A (sodium channel epithelial 1 subunit alpha)
- IDH1 (isocitrate dehydrogenase (NADP(+)) 1)
- HILPDA (hypoxia inducible lipid droplet associated)
- IDS (iduronate 2-sulfatase)
- DIAPH2 (diaphanous related formin 2)
- SLC7A7 (solute carrier family 7 member 7)
- STS (steroid sulfatase)
- SLC2A5 (solute carrier family 2 member 5)
- NEBL (nebulette)
- GSE1 (Gse1 coiled-coil protein)
- COL1A1 (collagen type I alpha 1 chain)
- ZNF91 (zinc finger protein 91)
- PDCD4 (programmed cell death 4)
- QPRT (quinolinate phosphoribosyltransferase)
- PLCB1 (phospholipase C beta 1)
- ANXA4 (annexin A4)
- MT1X (metallothionein 1X)
- RASGRP1 (RAS guanyl releasing protein 1)
- 1060P11.3
- EXPH5 (exophilin 5)
- YPEL5 (yippee like 5)
- EPHX1 (epoxide hydrolase 1)
- SORL1 (sortilin related receptor 1)
- SLCO2A1 (solute carrier organic anion transporter family member 2A1)
- SLC6A8 (solute carrier family 6 member 8)
- SLC2A3 (solute carrier family 2 member 3)
- ACTG2 (actin gamma 2, smooth muscle)
- CFB (complement factor B)
- SELENBP1 (selenium binding protein 1)
- DNAJB2 (DnaJ heat shock protein family (Hsp40) member B2)
- C1R (complement C1r)
- STC1 (stanniocalcin 1)
- PTN (pleiotrophin)
- EFHC1 (EF-hand domain containing 1)
- F13A1 (coagulation factor XIII A chain)
- SH3BP5 (SH3 domain binding protein 5)
- UCP2 (uncoupling protein 2)
- GPNMB (glycoprotein nmb)
- CP (ceruloplasmin)
- SLC7A11 (solute carrier family 7 member 11)
- MUC1 (mucin 1, cell surface associated)
- AKR1C1 (aldo-keto reductase family 1 member C1)
- H2AC6 (H2A clustered histone 6)
- VWA5A (von Willebrand factor A domain containing 5A)
- KRT19 (keratin 19)
- CBLB (Cbl proto-oncogene B)
- PCK2 (phosphoenolpyruvate carboxykinase 2, mitochondrial)
- HMOX1 (heme oxygenase 1)
- BBS1 (Bardet-Biedl syndrome 1)
- IDO1 (indoleamine 2,3-dioxygenase 1)
- MME (membrane metalloendopeptidase)
- ALDH2 (aldehyde dehydrogenase 2 family member)
- NUPR1 (nuclear protein 1, transcriptional regulator)
- MAN1A1 (mannosidase alpha class 1A member 1)
- ENSA (endosulfine alpha)
- PRUNE2 (prune homolog 2 with BCH domain)
- MAP1B (microtubule associated protein 1B)
- GLUL (glutamate-ammonia ligase)
- AIF1 (allograft inflammatory factor 1)
- FOLR1 (folate receptor alpha)
- TMT1A (thiol methyltransferase 1A)
- CLU (clusterin)
- NAV2 (neuron navigator 2)
- TSC22D3 (TSC22 domain family member 3)
- SYBU (syntabulin)
- BCL6 (BCL6 transcription repressor)
- DEFB1 (defensin beta 1)
- H2BC12 (H2B clustered histone 12)
- GAA (alpha glucosidase)
- CD163 (CD163 molecule)
- SPTSSA (serine palmitoyltransferase small subunit A)
- SPATA20 (spermatogenesis associated 20)
- SPINT1 (serine peptidase inhibitor, Kunitz type 1)
- NIBAN1 (niban apoptosis regulator 1)
- NPIPB3 (nuclear pore complex interacting protein family member B3)
- SELENOP (selenoprotein P)
- KRT4 (keratin 4)
- BTG1 (BTG anti-proliferation factor 1)
- ACKR3 (atypical chemokine receptor 3)
- SYNE2 (spectrin repeat containing nuclear envelope protein 2)
- EFNA1 (ephrin A1)
- MXRA5 (matrix remodeling associated 5)
- PLAAT4 (phospholipase A and acyltransferase 4)
- NPEPL1 (aminopeptidase like 1)
- VSIG4 (V-set and immunoglobulin domain containing 4)
- PYCR1 (pyrroline-5-carboxylate reductase 1)
- LIMK2 (LIM domain kinase 2)
- FAM13A (family with sequence similarity 13 member A)
- CXCL2 (C-X-C motif chemokine ligand 2)
- RBKS (ribokinase)
- PLBD1 (phospholipase B domain containing 1)
- IGFBP5 (insulin like growth factor binding protein 5)
- P4HTM (prolyl 4-hydroxylase, transmembrane)
- PHGDH (phosphoglycerate dehydrogenase)
- ASS1 (argininosuccinate synthase 1)
- C1RL (complement C1r subcomponent like)
- CAPN1 (calpain 1)
- IGKV1-5 (immunoglobulin kappa variable 1-5)
- C1QB (complement C1q B chain)
- CRYAB (crystallin alpha B)
- SH3YL1 (SH3 and SYLF domain containing 1)
- MEIS1 (Meis homeobox 1)
- ATF3 (activating transcription factor 3)
- PLPP2 (phospholipid phosphatase 2)
- IFITM1 (interferon induced transmembrane protein 1)
- ADA2 (adenosine deaminase 2)
- ASNS (asparagine synthetase (glutamine-hydrolyzing))

Decreased expression (140):
- GGH (gamma-glutamyl hydrolase)
- MYBL2 (MYB proto-oncogene like 2)
- TUBB6 (tubulin beta 6 class V)
- ALDH1A3 (aldehyde dehydrogenase 1 family member A3)
- WSB2 (WD repeat and SOCS box containing 2)
- CCNA2 (cyclin A2)
- MCM4 (minichromosome maintenance complex component 4)
- STEAP1 (STEAP family member 1)
- CDC6 (cell division cycle 6)
- CKS2 (CDC28 protein kinase regulatory subunit 2)
- CDC20 (cell division cycle 20)
- CCND1 (cyclin D1)
- GINS1 (GINS complex subunit 1)
- NUP85 (nucleoporin 85)
- ZWINT (ZW10 interacting kinetochore protein)
- DNAJC9 (DnaJ heat shock protein family (Hsp40) member C9)
- TSPYL5 (TSPY like 5)
- DONSON (DNA replication fork stabilization factor DONSON)
- MYBPC1 (myosin binding protein C1)
- LBR (lamin B receptor)
- ASF1B (anti-silencing function 1B histone chaperone)
- TYMS (thymidylate synthetase)
- UGCG (UDP-glucose ceramide glucosyltransferase)
- EFHD2 (EF-hand domain family member D2)
- CDC25A (cell division cycle 25A)
- PARP2 (poly(ADP-ribose) polymerase 2)
- FEN1 (flap structure-specific endonuclease 1)
- PHLDA1 (pleckstrin homology like domain family A member 1)
- SEPTIN11 (septin 11)
- EZH2 (enhancer of zeste 2 polycomb repressive complex 2 subunit)
- IER3 (immediate early response 3)
- TTK (TTK protein kinase)
- PNP (purine nucleoside phosphorylase)
- TSPAN8 (tetraspanin 8)
- NCAPG (non-SMC condensin I complex subunit G)
- CCNF (cyclin F)
- GLIPR1 (GLI pathogenesis related 1)
- CHEK2 (checkpoint kinase 2)
- NPY (neuropeptide Y)
- POLE2 (DNA polymerase epsilon 2, accessory subunit)
- EREG (epiregulin)
- CDK1 (cyclin dependent kinase 1)
- TUBB4B (tubulin beta 4B class IVb)
- ENPP2 (ectonucleotide pyrophosphatase/phosphodiesterase 2)
- CENPU (centromere protein U)
- CKS1B (CDC28 protein kinase regulatory subunit 1B)
- DKK1 (dickkopf Wnt signaling pathway inhibitor 1)
- ECI2 (enoyl-CoA delta isomerase 2)
- ELOVL2 (ELOVL fatty acid elongase 2)
- RRM1 (ribonucleotide reductase catalytic subunit M1)
- NRG1 (neuregulin 1)
- IL13RA2 (interleukin 13 receptor subunit alpha 2)
- CEP55 (centrosomal protein 55)
- HMGB2 (high mobility group box 2)
- MAD2L1 (mitotic arrest deficient 2 like 1)
- CSE1L (chromosome segregation 1 like)
- CDCA3 (cell division cycle associated 3)
- DDX39A (DExD-box helicase 39A)
- BIRC5 (baculoviral IAP repeat containing 5)
- TUBB (tubulin beta class I)
- AURKA (aurora kinase A)
- MAP4K4 (mitogen-activated protein kinase kinase kinase kinase 4)
- SLC20A1 (solute carrier family 20 member 1)
- PHLDA2 (pleckstrin homology like domain family A member 2)
- ATAD2 (ATPase family AAA domain containing 2)
- PRC1 (protein regulator of cytokinesis 1)
- TMEM97 (transmembrane protein 97)
- PRSS3 (serine protease 3)
- EMG1 (EMG1 N1-specific pseudouridine methyltransferase)
- SNRPB (small nuclear ribonucleoprotein polypeptides B and B1)
- TRIP13 (thyroid hormone receptor interactor 13)
- FOSL1 (FOS like 1, AP-1 transcription factor subunit)
- DUSP4 (dual specificity phosphatase 4)
- HPRT1 (hypoxanthine phosphoribosyltransferase 1)
- EGR3 (early growth response 3)
- IFRD2 (interferon related developmental regulator 2)
- PBK (PDZ binding kinase)
- DUSP6 (dual specificity phosphatase 6)
- RRM2 (ribonucleotide reductase regulatory subunit M2)
- VRK1 (VRK serine/threonine kinase 1)
- GINS2 (GINS complex subunit 2)
- SMC4 (structural maintenance of chromosomes 4)
- RAC2 (Rac family small GTPase 2)
- ELP1 (elongator acetyltransferase complex subunit 1)
- PLK1 (polo like kinase 1)
- PTTG1 (PTTG1 regulator of sister chromatid separation, securin)
- MCM2 (minichromosome maintenance complex component 2)
- PLEK2 (pleckstrin 2)
- RACGAP1 (Rac GTPase activating protein 1)
- PCLAF (PCNA clamp associated factor)
- NUP98 (nucleoporin 98 and 96 precursor)
- STMN1 (stathmin 1)
- ME2 (malic enzyme 2)
- SRSF6 (serine and arginine rich splicing factor 6)
- MCM6 (minichromosome maintenance complex component 6)
- ANXA3 (annexin A3)
- CCNB1 (cyclin B1)
- DLGAP5 (DLG associated protein 5)
- SHCBP1 (SHC binding and spindle associated 1)
- MCM7 (minichromosome maintenance complex component 7)
- SERPINE2 (serpin family E member 2)
- MELK (maternal embryonic leucine zipper kinase)
- TOP2A (DNA topoisomerase II alpha)
- NAV3 (neuron navigator 3)
- TGFBR2 (transforming growth factor beta receptor 2)
- MCM10 (minichromosome maintenance 10 replication initiation factor)
- GPRC5A (G protein-coupled receptor class C group 5 member A)
- VIM (vimentin)
- HMGA2 (high mobility group AT-hook 2)
- CDKN3 (cyclin dependent kinase inhibitor 3)
- YKT6 (YKT6 vesicular SNARE protein)
- TGFBI (transforming growth factor beta induced)
- PLAT (plasminogen activator, tissue type)
- MCM5 (minichromosome maintenance complex component 5)
- CDCA4 (cell division cycle associated 4)
- UBE2S (ubiquitin conjugating enzyme E2 S)
- UAP1 (UDP-N-acetylglucosamine pyrophosphorylase 1)
- HJURP (Holliday junction recognition protein)
- EIF4E (eukaryotic translation initiation factor 4E)
- TPX2 (TPX2 microtubule nucleation factor)
- PCNA (proliferating cell nuclear antigen)
- TACC3 (transforming acidic coiled-coil containing protein 3)
- LIG1 (DNA ligase 1)
- H4C3 (H4 clustered histone 3)
- KIF20A (kinesin family member 20A)
- THBS1 (thrombospondin 1)
- ABCE1 (ATP binding cassette subfamily E member 1)
- BUB1 (BUB1 mitotic checkpoint serine/threonine kinase)
- RANBP1 (RAN binding protein 1)
- DTL (denticleless E3 ubiquitin protein ligase adapter)
- UBE2C (ubiquitin conjugating enzyme E2 C)
- ENC1 (ectodermal-neural cortex 1)
- RPA3 (replication protein A3)
- RFC3 (replication factor C subunit 3)
- CCN1 (cellular communication network factor 1)
- TMPO (thymopoietin)
- USP1 (ubiquitin specific peptidase 1)
- MCM3 (minichromosome maintenance complex component 3)
- HSPA8 (heat shock protein family A (Hsp70) member 8)
- ANP32E (acidic nuclear phosphoprotein 32 family member E)
